Gene set: MARS1
Species: Homo sapiens
Database: Harmonizome dataset CM4AI KOLF21J CRISPRi Gene Perturbation Atlas
Description: methionyl-tRNA synthetase 1 (NCBI Entrez Gene Database, 4141)
Set type: gene perturbation
Association: gene-gene perturbation associations by differential expression of gene A following perturbation of gene B
Measurement: gene expression by RNA-seq

Increased expression (248):
UPB1, TPTE2, LRRC43, GABRR1, C17orf100, GPR179, CSAG1, DAO, KRT222, ZEB2, SP140, OSR2, FIBIN, MAB21L2, ADTRP, TMEM236, CELA3B, C1orf146, AMPD1, LRRC61, KRT15, HMX1, ESPNL, TNS4, IGBP1,
GRIN3B, SPON2, KRT86, VTCN1, CRX, WDR87, SLC6A18, ZNF285, PARP3, RXFP3, OR2A42, MAGEB16, ABCC9, SERPINA11, SLC46A2, SLC16A11, GRHL2, GNLY, PDE6C, MITF, TM4SF20, GUCY2D, DRP2, LRRC10B, LRRIQ4,
UBA7, LGI1, RIMBP3C, TMEM121, ABI3BP, TREML2, BIRC7, HDIP1, ZBTB41, PDZD9, TUBB1, APLN, SH2D6, TMEM191B, PAX6, HSD3B2, GABRA4, RFPL3, IL2RA, IL4I1, H3C13, OR52E5, CMKLR1, GCSAM, IMPG1,
ARMCX5-GPRASP2, OR8G5, ZNF705D, HTR3C, GATA6, ZNF593OS, SYT15, ZNF441, DOK2, GC, TEX13C, CFAP206, ATP5MGL, MPIG6B, SMIM41, PIP5K1A, TRPC7, ADGRG3, OTOR, PIRT, ASB9, ZG16B, SOAT2, PCDHB10, PCDHB11,
PRB2, PCDHA5, PCDHA2, CAPN14, RAB44, SECTM1, IZUMO4, LOC124900192, TBX20, CCDC17, TEX101, TNFRSF18, NPIPB8, TAS1R1, CAPN8, TACR2, EXOC3L4, KLRF1, HSPB6, MIP, DMBX1, CATSPER3, LIX1, GJA4, SLCO1C1,
POTEF, POU3F2, ABCA12, CARD9, CD177, SPEF1, CHRFAM7A, SST, NPAS4, NBR1, LYZL1, TMEM156, ITGB7, LY6G5C, BSPH1, PMP2, LAMP3, CYP2J2, GABRD, TBPL2, KLK12, ANKRD60, TAT, GOLGA6A, ADAM8,
CALHM2, POU2AF1, AKNAD1, DCAF6, AQP4, SERPINB10, BAIAP3, RGCC, IL17REL, LRRC46, KCNA6, RRH, GPR12, VWA3A, ABTB1, FAM161B, LGALS14, EBI3, TWIST1, KCNA2, QRFP, ADAM18, LMX1A, STAP1, DRC1,
ADRA2A, OIT3, SPACA1, DDIT4, TP53AIP1, GRP, LGALS4, CORO6, CLEC1A, NR2F2, RASGRF1, TMEM88, MXRA5, IL37, TMEM213, GPRC5D, MMP19, ANXA8, ANXA1, NSG1, TF, SCNN1D, CHTF8, LYPD5, CPXM2,
WFDC13, GALP, IRX4, FRMPD2, ZNF3, SH3GLB1, RAD51, NLRC3, LOC124904542, PTCRA, C19orf38, CEACAM19, SLC16A10, APP-DT, R3HCC1, NXPE3, DPH7, STK36, ERCC1, PLEKHA4, ZNF493, SH3BGRL, TICAM1, KHDRBS2, MICU3,
OXR1, CNFN, DSCAM, TEX11, TXNIP, PKNOX2, NCOA3, BOLA3, EXOC5, ANAPC7, POLQ, TRMT10B, ACAT1, NDUFA6, ZNF550, COPS7A, CADPS, COPS4, MACROD2, SEC61A1, PGAP3, BFSP1, MAP3K10

Decreased expression (105):
- ANGPTL7 (angiopoietin like 7)
- FGD3 (FYVE, RhoGEF and PH domain containing 3)
- FAM217A (family with sequence similarity 217 member A)
- RAB9B (RAB9B, member RAS oncogene family)
- GPR34 (G protein-coupled receptor 34)
- NME8 (NME/NM23 family member 8)
- ETFBKMT (electron transfer flavoprotein subunit beta lysine methyltransferase)
- SLC46A3 (solute carrier family 46 member 3)
- GIP (gastric inhibitory polypeptide)
- ZFP57 (ZFP57 zinc finger protein)
- ZNF667 (zinc finger protein 667)
- PCDHB4 (protocadherin beta 4)
- ARHGAP9 (Rho GTPase activating protein 9)
- ADAD2 (adenosine deaminase domain containing 2)
- ZNF799 (zinc finger protein 799)
- CRIP1 (cysteine rich protein 1)
- MGMT (O-6-methylguanine-DNA methyltransferase)
- SPHK1 (sphingosine kinase 1)
- CCDC110 (coiled-coil domain containing 110)
- CDK5RAP3 (CDK5 regulatory subunit associated protein 3)
- GTF3C3 (general transcription factor IIIC subunit 3)
- SPMAP2L (sperm microtubule associated protein 2 like)
- MAP3K4-AS1 (MAP3K4 antisense RNA 1)
- DUSP13B (dual specificity phosphatase 13B)
- LOC122526780 (uncharacterized LOC122526780)
- RNF227 (ring finger protein 227)
- MARS1 (methionyl-tRNA synthetase 1)
- ALDOB (aldolase, fructose-bisphosphate B)
- ZNF446 (zinc finger protein 446)
- PARVG (parvin gamma)
- WBP11 (WW domain binding protein 11)
- RGS22 (regulator of G protein signaling 22)
- FAM78A (family with sequence similarity 78 member A)
- KLHL31 (kelch like family member 31)
- LCMT1 (leucine carboxyl methyltransferase 1)
- FAM110D (family with sequence similarity 110 member D)
- CCDC178 (coiled-coil domain containing 178)
- SHBG (sex hormone binding globulin)
- FUT1 (fucosyltransferase 1 (H blood group))
- ARMCX3 (armadillo repeat containing X-linked 3)
- B4GALT3 (beta-1,4-galactosyltransferase 3)
- CLEC4C (C-type lectin domain family 4 member C)
- GBA3 (glucosylceramidase beta 3 (gene/pseudogene))
- IRGM (immunity related GTPase M)
- LOC728743 (zinc finger domain-containing protein LOC728743)
- RSPH10B (radial spoke head 10 homolog B)
- OR2F1 (olfactory receptor family 2 subfamily F member 1)
- CALY (calcyon neuron specific vesicular protein)
- TTC22 (tetratricopeptide repeat domain 22)
- CCDC172 (coiled-coil domain containing 172)
- CDAN1 (codanin 1)
- WNT5A (Wnt family member 5A)
- LPO (lactoperoxidase)
- RIBC1 (RIB43A domain with coiled-coils 1)
- CD226 (CD226 molecule)
- NLRP7 (NLR family pyrin domain containing 7)
- ZNF563 (zinc finger protein 563)
- IFT74 (intraflagellar transport 74)
- LCK (LCK proto-oncogene, Src family tyrosine kinase)
- LDHD (lactate dehydrogenase D)
- KBTBD11 (kelch repeat and BTB domain containing 11)
- CLVS2 (clavesin 2)
- TTLL1 (TTL family tubulin polyglutamylase complex subunit L1)
- H2BC18 (H2B clustered histone 18)
- CDHR1 (cadherin related family member 1)
- AKAP12 (A-kinase anchoring protein 12)
- GFRA2 (GDNF family receptor alpha 2)
- DHCR24 (24-dehydrocholesterol reductase)
- DDX51 (DEAD-box helicase 51)
- EMC8 (ER membrane protein complex subunit 8)
- ANKS3 (ankyrin repeat and sterile alpha motif domain containing 3)
- SPIRE1 (spire type actin nucleation factor 1)
- H2BC17 (H2B clustered histone 17)
- H2BC14 (H2B clustered histone 14)
- CTSH (cathepsin H)
- TMEM98 (transmembrane protein 98)
- PZP (PZP alpha-2-macroglobulin like)
- L1TD1 (LINE1 type transposase domain containing 1)
- PPP1R1B (protein phosphatase 1 regulatory inhibitor subunit 1B)
- ZNF112 (zinc finger protein 112)
- ZCCHC8 (zinc finger CCHC-type containing 8)
- CREB3L1 (cAMP responsive element binding protein 3 like 1)
- CCT4 (chaperonin containing TCP1 subunit 4)
- IGSF23 (immunoglobulin superfamily member 23)
- DMXL1 (Dmx like 1)
- LZTFL1 (leucine zipper transcription factor like 1)
- PDE3A (phosphodiesterase 3A)
- GPR139 (G protein-coupled receptor 139)
- MUL1 (mitochondrial E3 ubiquitin protein ligase 1)
- MRTFB (myocardin related transcription factor B)
- PDCD11 (programmed cell death 11)
- SNRPB (small nuclear ribonucleoprotein polypeptides B and B1)
- PITPNA (phosphatidylinositol transfer protein alpha)
- SEC22B (SEC22 homolog B, vesicle trafficking protein)
- TNFRSF11B (TNF receptor superfamily member 11b)
- ZNF688 (zinc finger protein 688)
- TESK1 (testis associated actin remodelling kinase 1)
- KATNBL1 (katanin regulatory subunit B1 like 1)
- DNER (delta/notch like EGF repeat containing)
- UGCG (UDP-glucose ceramide glucosyltransferase)
- ZNF697 (zinc finger protein 697)
- XRCC4 (X-ray repair cross complementing 4)
- PINX1 (PIN2 (TERF1) interacting telomerase inhibitor 1)
- IRX2 (iroquois homeobox 2)
- PRTFDC1 (phosphoribosyl transferase domain containing 1)
